Organism: Homo sapiens
Source: Enrichr library RNAseq Automatic GEO Signatures Human
Set type: genes differentially expressed between conditions of a GEO RNA-seq study

Up-regulated or higher (250):
MAP1B, MYH16, IL11, ODAPH, YPEL2, LTBP2, TGFBR1, PCDHB3, CCDC92, WNT5B, INHBA, SGCD, IFIT5, GALNT2, ITGB6, ZBED6, FN1, TNFSF10, RBP1, COL5A2, COL5A1, TRIM22, COL22A1, CACHD1, ESM1,
RP11-577H5.5, F5, PLEKHA4, RGPD5, TBX3, DNAH10, SEMA3C, PRRX2, FOXC1, RASL11B, MYCT1, ITGAV, AC009133.22, SMAD7, CHD5, SPTBN5, COL15A1, P4HA1, CD83, HMCN2, VEGFC, PRSS23, BMP6, TINAGL1, CAMK2N1,
ADAMTSL2, BGN, RP11-475I24.9, PDLIM7, GPRC5A, ADAM12, COL9A2, ZNF532, VIPR1, CACNA1C, KLRG2, SPRED1, COL12A1, JUN, OLFM2, LRRN1, SDHDP6, TTYH3, LARP6, DHRS2, DDR1, RUNX3, RASSF10, BMPR2, GLIS2,
RUNX1, IRF1, PFKFB4, CTSV, APLN, TES, MATN2, VCAN, ARRDC3, F3, NOTUM, MYEOV, INPP5D, ISG20, MARCKSL1, LBH, NEDD9, FNDC3B, COL3A1, RAB43, GPC4, AC018638.1, NRK, CREB3L1, TMCC2,
LRRC4, MMP13, KDM6B, LRRC15, VAV2, TMEM132A, TNC, TM4SF1, SPECC1, P4HA2, GXYLT2, CXCR1, KANK4, ADAMTS15, PRLR, SACK1E, PRICKLE1, COMP, LYPD1, B4GALT1, SOX9, SCPEP1, PNMA8A, SEPTIN7P9, PDGFB,
SYNE1, SPATA31F1, KIF3C, LY75, PTK2, ANO6, ZNF827, DPT, CCL28, ALPK2, RGS3, RP11-463D19.2, SERPINE1, DRAXIN, PLAUR, DIRAS1, SEPTIN6, MAMDC2, HECW2, CCN3, RHOB, COL1A1, XPR1, FAP, CD151,
NCOR2, CDK14, EFNB2, SKIL, CMTM3, CHST3, PCDHGC5, KIF26B, RP1-37N7.5, MMP10, DCLK3, PIK3CD, BMP1, AC108938.5, AMTN, PDLIM4, RNF19B, FHOD1, RASGEF1B, GDNF, NKD1, RAB15, GLS, GADD45G, LMO4,
TAGLN, CRABP1, ITGA2, CXCL14, PTK7, OTOP1, TGFBI, FAM168A, NREP, IGF1R, IL15, LUM, BMF, PLXNA2, NPR3, LDLRAD4, TLR1, SPSB1, PAX5, KRT77, AEBP1, TPM1, SP100, ALKAL2, WNT2,
UCN2, WNT11, SLITRK6, COL1A2, AC009060.2, HLA-F, FGFBP2, SEMA7A, RP11-345P4.6, GADD45B, TLR6, MRC2, PHLDB1, FHOD3, DNAH17, TLR3, SETBP1, CDH2, IFNK, ARL15, COL7A1, MXRA5, MISP, GALNT18, TPST1,
SNAI1, EFNA1, ACHE, TLR2, CYP1A1, KRT16P6, SAMD9L, ITPR2, CNN2P4, ARHGEF40, BPGM, MYO10, EDIL3, PMEPA1, ANKH, WNT7A, KBTBD11-OT1, UBE2QL1, LARGE2, PRELP, FLRT2, LPCAT2, MFAP2, APCDD1L, ARHGEF28

Down-regulated or lower (250):
A2ML1, AADAC, ABCC3, AC007192.4, AC008074.1, AC092651.1, ACAT2, ADAM33, ADAMTSL4, ADTRP, AL161905.1, ALOX15B, AQP9, ARHGAP11A, ASF1B, ASPM, ATAD2, ATG16L2, ATP12A, AUNIP, AURKB, BDKRB2, BIRC5, BLMH, BRCA1,
BUB1, BUB1B, C19orf48P, C1QA, CCDC150, CCL8, CCN6, CCNA2, CCNB1, CCNB2, CCNF, CDC20, CDC25A, CDC45, CDC6, CDCA2, CDCA3, CDCA5, CDCA8, CDK1, CDKN3, CDT1, CENPF, CENPI, CENPK,
CENPU, CEP55, CHAF1A, CHCHD2P6, CHEK1, CHTF18, CIP2A, CKAP2, CKAP2L, CKS1B, CKS2, CLDN11, CNTN1, CRNN, CTD-3214H19.16, CTSK, CYB5R2, CYP19A1, CYP2E1, CYP4F22, CYP51A1, D2HGDH, DDIAS, DDX12P, DEGS2,
DEPDC1, DHFR, DHRS9, DLGAP5, DNASE1L3, DTL, E2F1, EEPD1, ELOVL4, ELOVL6, ELOVL7, EML5, ENDOU, EPHX2, EPN3, EREG, ESPL1, EVA1C, EXO1, FAM111B, FAM156B, FAM90A12, FANCD2, FANCI, FBXO45,
FCHSD1, FEN1, FGFBP1, FGFR3, FMO1, FOXM1, GABRB3, GALE, GATD3, GDPD3, GEN1, GGCT, GINS2, GLB1L3, GLTP, GMNN, GMPSP1, GPX3, HAS3, HELLS, HEPHL1, HMGB2, HMGCR, HMGCS1, HMGN2,
HMMR, HPSE, HROB, HTATSF1P2, IGFL2, IL36G, IMPDH2, IQGAP3, IVL, KIF11, KIF15, KIF18A, KIF18B, KIF20B, KIF23, KIF2C, KIF4A, KIFC1, KRT8P26, LIG1, LIPG, LIPK, LLNLF-176F2.1, LMNB1, LRP8,
LRRN3, MAD2L1, MCM10, MCM2, MCM5, MCM6, ME1, MELK, MFSD2A, MIS18A, MKI67, MREG, MYBL2, NCAPG, NCAPG2, NCAPH, NDC80, NEK2, NEU2, NLRP10, NOP56, NUF2, NUSAP1, PBK, PCLAF,
PCNA, PDLIM2, PKMYT1, PLCXD1, PLK1, PLK4, POC1A, POLE2, POLQ, POP1, PRC1, PSRC1, RAD51, RAD54L, RASGRP1, RECQL4, RHCG, RNASE7, RP11-15E1.6, RP11-599B13.9, RPL22L1, RPL7P1, RRM2, S100A12, S100A7A,
SDR9C7, SERPINB3, SERPINF1, SGPP2, SH2D5, SKA1, SKA3, SLC16A6, SLC5A1, SMC4, SMPD3, SNRPD1, SOST, SPAG5, SPC25, SPINK5, SPNS2, SPRR1A, SPRR2A, SPRR2B, SPRR2D, SPTLC3, TACC3, TAGLN3, TGM1,
TICRR, TK1, TMC5, TMEM45A, TMEM45B, TMEM86A, TMEM97, TONSL, TOP2A, TPX2, TRIP13, TROAP, TTK, TUBB2BP1, TYMS, UBE2C, UBE2T, UHRF1, VGLL1, WDR62, WDR87, WFDC5, XKRX, ZRSR2P1, ZWINT

Gene list: Collagen 22Α1 Tgfβ Myofibroblast GSE109350 1
Study: GSE109350
